# ASAP3

Organism: Homo sapiens
Source: Harmonizome dataset CM4AI KOLF21J CRISPRi Gene Perturbation Atlas
Set type: gene perturbation
Association: gene-gene perturbation associations by differential expression of gene A following perturbation of gene B
Measurement: gene expression by RNA-seq

ArfGAP with SH3 domain, ankyrin repeat and PH domain 3. This gene encodes a member of a subfamily of ADP-ribosylation factor(Arf) GTPase-activating proteins that contain additional ankyrin repeat and pleckstrin homology domains. The Arf GAP domain of this protein catalyzes the hydrolysis of GTP bound to Arf proteins. The encoded protein promotes cell differentiation and migration and has been implicated in cancer cell invasion. Alternative splicing results in multiple transcript variants. [provided by RefSeq, Jan 2009] (NCBI Entrez Gene Database, 55616)

Increased expression (243):
SPMAP2L GDNF DUXB CCN5 SMKR1 PSKH2 SP100 CIITA OCM C3AR1 GFRA3 GRAPL LVRN HLA-G DDX43 BHMT2 MPPED1 ZPBP TEX26 CIMAP1D TREH PIGZ SERTM2 KMO CCDC197
C6orf58 TOMM20L TMEM151A SLC35G6 PCDHB1 CD160 SPINK6 ANKRD22 SACK1C USP26 FAM167A BATF ASB12 TRIM77 CPB1 FABP12 NEUROG3 CX3CR1 LGR5 LRRC61 LBX2 BFSP2 CRX KCNE2 GLRA3
NFAM1 GABRA4 TNIP3 OXT C11orf87 OR2AJ1 TMEM217 LCN10 IL2RB MAP3K7CL OR56B2 ERVW-1 ST6GALNAC2 CLDN16 CD300LF RSPH4A PROZ FAM107A TMEM119 STING1 ANGPTL8 PLAAT4 LY6S FAM240A C20orf204
SMIM43 MYMK MEIOSIN GARIN4 CFAP119 GPR83 LRRC73 TIMD4 VIT PTPRQ IL12RB1 AWAT1 FPR2 SLC22A16 HNF4A PLEKHG7 LGALS7B PTGDR2 TRIM63 MS4A13 C6orf118 SH3TC1 NHLRC1 DMBX1 SIM2
ZIC4 ANXA10 CARD18 HKDC1 FAM209A ERICH4 CER1 EGR3 PRR15L DAND5 EGR2 KCNJ15 APOL3 CYP2D6 TRPM5 PIK3R6 ITGA10 B4GALNT1 GABRR1 DES MBOAT4 SLC11A1 CAMK2A LCN1 CRYBB2
DPRX RESP18 EDN3 TUBA8 PAGE4 DNAJB13 KCNK1 CCL25 APOB HUS1B BCL2L15 TBC1D26 SPNS3 LRRC24 GALNT5 MRC1 KLHDC1 SERPINB2 FOXS1 LAMB4 OR6B1 CYP4A22 PRDM16 LPA GP2
SLX1B ANKRD30B PRR22 MB DHRS9 OR56A5 TAS2R41 ROS1 THEMIS R3HDML DNAI1 HOGA1 LYPD3 LRP10 LRRC37A NBEAL2 EIF4ENIF1 XNDC1N CC2D1A MMP14 ICAM3 VAMP3 RHOV MGAT4A RNF144A
CPNE9 HIPK4 CD6 SNRK RECK MT1X KDM4A CASP3 RAG2 EPB41L2 SLC22A11 GAPVD1 SYNRG CCDC88A RNPC3 METTL2A ROBO4 CD226 CXCL2 MCRIP1 COL5A3 IMMT MECR APOBEC2 DUSP10
EDC3 USF2 FAM217B DCHS2 ATXN1 KCNV2 FAM20B CBX6 CACNG7 APOBEC3G SLC2A2 POC1B-DUSP6 HJV LGALS14 GSTM2 CCDC38 B3GNT8 LOC107986837 OVOL1 GIP CDCA7 OTUD5 TLE4 BORCS7 FUCA2
KCNAB2 NOL12 IMP3 TRNP1 SLC26A3 DCHS1 LMO4 LRRCC1 CEP170B DIO2 TMED7 CCDC107 LMF2 WDR86 FLRT1 XRCC2 TP53I3 TXNDC9

Decreased expression (115):
- NPIPA5 (nuclear pore complex interacting protein family member A5)
- ZNF628 (zinc finger protein 628)
- HENMT1 (HEN methyltransferase 1)
- STAB2 (stabilin 2)
- TNFSF13 (TNF superfamily member 13)
- LOXHD1 (lipoxygenase homology PLAT domains 1)
- BTBD19 (BTB domain containing 19)
- KCTD20 (potassium channel tetramerization domain containing 20)
- PIWIL4 (piwi like RNA-mediated gene silencing 4)
- DDR2 (discoidin domain receptor tyrosine kinase 2)
- SPAG1 (sperm associated antigen 1)
- FBLN5 (fibulin 5)
- MYL5 (myosin light chain 5)
- ZNF534 (zinc finger protein 534)
- FGF16 (fibroblast growth factor 16)
- KLHL35 (kelch like family member 35)
- ST18 (ST18 C2H2C-type zinc finger transcription factor)
- ELK1 (ETS transcription factor ELK1)
- CD22 (CD22 molecule)
- GPRC5A (G protein-coupled receptor class C group 5 member A)
- ICAM4 (intercellular adhesion molecule 4 (Landsteiner-Wiener blood group))
- APCDD1 (APC down-regulated 1)
- ROPN1B (rhophilin associated tail protein 1B)
- B3GNT3 (UDP-GlcNAc:betaGal beta-1,3-N-acetylglucosaminyltransferase 3)
- LYNX1 (Ly6/neurotoxin 1)
- CPLX1 (complexin 1)
- PNLIPRP2 (pancreatic lipase related protein 2 (gene/pseudogene))
- DOK7 (docking protein 7)
- PON1 (paraoxonase 1)
- FAM209B (family with sequence similarity 209 member B)
- IQCN (IQ motif containing N)
- H3C13 (H3 clustered histone 13)
- IL1A (interleukin 1 alpha)
- LOC390937
- TTC16 (tetratricopeptide repeat domain 16)
- SCIMP (SLP adaptor and CSK interacting membrane protein)
- ATP10B (ATPase phospholipid transporting 10B (putative))
- GLUD2 (glutamate dehydrogenase 2)
- KLF4 (KLF transcription factor 4)
- ADCY4 (adenylate cyclase 4)
- RAI2 (retinoic acid induced 2)
- DCAF12L2 (DDB1 and CUL4 associated factor 12 like 2)
- COLEC10 (collectin subfamily member 10)
- ARHGDIB (Rho GDP dissociation inhibitor beta)
- DEFB131B (defensin beta 131B)
- GPA33 (glycoprotein A33)
- CLEC2D (C-type lectin domain family 2 member D)
- ELOVL1 (ELOVL fatty acid elongase 1)
- H4C2 (H4 clustered histone 2)
- TRMT2B (tRNA methyltransferase 2B)
- TAGLN2 (transgelin 2)
- CD79B (CD79b molecule)
- ERCC6L (ERCC excision repair 6 like DNA helicase)
- ELN (elastin)
- NT5DC3 (5'-nucleotidase domain containing 3)
- UBE2O (ubiquitin conjugating enzyme E2 O)
- PRKACA (protein kinase cAMP-activated catalytic subunit alpha)
- NAP1L4 (nucleosome assembly protein 1 like 4)
- ADAM28 (ADAM metallopeptidase domain 28)
- FOXJ2 (forkhead box J2)
- NAA30 (N-alpha-acetyltransferase 30, NatC catalytic subunit)
- ZFAND3 (zinc finger AN1-type containing 3)
- CEMIP (cell migration inducing hyaluronidase 1)
- GABARAPL1 (GABA type A receptor associated protein like 1)
- RBBP5 (RB binding protein 5, histone lysine methyltransferase complex subunit)
- NAA80 (N-alpha-acetyltransferase 80, NatH catalytic subunit)
- CPT1C (carnitine palmitoyltransferase 1C)
- RFWD3 (ring finger and WD repeat domain 3)
- EIF1 (eukaryotic translation initiation factor 1)
- PAOX (polyamine oxidase)
- THRAP3 (thyroid hormone receptor associated protein 3)
- MTCP1 (mature T cell proliferation 1)
- MGAT1 (alpha-1,3-mannosyl-glycoprotein 2-beta-N-acetylglucosaminyltransferase)
- B3GNT9 (UDP-GlcNAc:betaGal beta-1,3-N-acetylglucosaminyltransferase 9)
- MTRR (5-methyltetrahydrofolate-homocysteine methyltransferase reductase)
- PGAM1 (phosphoglycerate mutase 1)
- MSH6 (mutS homolog 6)
- ELP2 (elongator acetyltransferase complex subunit 2)
- TENT4B (terminal nucleotidyltransferase 4B)
- ZFTA (zinc finger translocation associated)
- LEFTY2 (left-right determination factor 2)
- DCDC1 (doublecortin domain containing 1)
- RPGR (retinitis pigmentosa GTPase regulator)
- ESRRB (estrogen related receptor beta)
- HAP1 (huntingtin associated protein 1)
- MRI1 (methylthioribose-1-phosphate isomerase 1)
- FPR3 (formyl peptide receptor 3)
- SELENOP (selenoprotein P)
- CALM1 (calmodulin 1)
- UTP6 (UTP6 small subunit processome component)
- LONRF1 (LON peptidase N-terminal domain and ring finger 1)
- DTX3L (deltex E3 ubiquitin ligase 3L)
- LMAN2L (lectin, mannose binding 2 like)
- TAB3 (TGF-beta activated kinase 1 (MAP3K7) binding protein 3)
- LINC02560 (long independently transcribed non-coding RNA 2560)
- SOHLH2 (spermatogenesis and oogenesis specific basic helix-loop-helix 2)
- NKAPD1 (NKAP domain containing 1)
- SORCS1 (sortilin related VPS10 domain containing receptor 1)
- COL21A1 (collagen type XXI alpha 1 chain)
- ZNG1C (Zn regulated GTPase metalloprotein activator 1C)
- KRCC1 (lysine rich coiled-coil 1)
- PGS1 (phosphatidylglycerophosphate synthase 1)
- HS1BP3 (HCLS1 binding protein 3)
- CREG1 (cellular repressor of E1A stimulated genes 1)
- MRPL33 (mitochondrial ribosomal protein L33)
- MED13L (mediator complex subunit 13L)
- PINLYP (phospholipase A2 inhibitor and LY6/PLAUR domain containing)
- CTCF (CCCTC-binding factor)
- MAK16 (MAK16 homolog)
- VCPIP1 (valosin containing protein interacting protein 1)
- MPV17L (MPV17 mitochondrial inner membrane protein like)
- ACMSD (aminocarboxymuconate semialdehyde decarboxylase)
- RNF217 (ring finger protein 217)
- CWC22 (CWC22 spliceosome associated protein)
- CAMK4 (calcium/calmodulin dependent protein kinase IV)
